Gene list: DFFA
Species: Homo sapiens
Database: Harmonizome dataset LINCS L1000 CMAP CRISPR Knockout Consensus Signatures
Description: DNA fragmentation factor, 45kDa, alpha polypeptide. Apoptosis is a cell death process that removes toxic and/or useless cells during mammalian development. The apoptotic process is accompanied by shrinkage and fragmentation of the cells and nuclei and degradation of the chromosomal DNA into nucleosomal units. DNA fragmentation factor (DFF) is a heterodimeric protein of 40-kD (DFFB) and 45-kD (DFFA) subunits. DFFA is the substrate for caspase-3 and triggers DNA fragmentation during apoptosis. DFF becomes activated when DFFA is cleaved by caspase-3. The cleaved fragments of DFFA dissociate from DFFB, the active component of DFF. DFFB has been found to trigger both DNA fragmentation and chromatin condensation during apoptosis. Two alternatively spliced transcript variants encoding distinct isoforms have been found for this gene. [provided by RefSeq, Jul 2008] (NCBI Entrez Gene Database, 1676)
Link: https://ncbi.nlm.nih.gov/gene/1676
Set type: gene perturbation
Association: gene-gene associations by differential expression of gene A following perturbation of gene B
Measurement: gene expression by L1000 assay

Increased expression (250):
GPNMB, INHBA, NVL, PROM1, MAP7, COMP, SLC39A8, CCN2, KLK10, BAX, NNMT, HSPA1A, TNFAIP3, ASS1, AMIGO2, HOXC10, H1-0, THBS2, PAEP, BIK, TRPM4, ANO1, KLK5, IGFBP2, SCG5,
CTSK, AKAP12, DEGS1, SLC20A1, CCL20, PXDN, SFRP4, DIPK1A, RFTN1, COL10A1, ZBED2, BAMBI, KDM3A, ALCAM, TUFT1, KLF6, SLC18A1, VNN1, SPON2, EFNB2, COL11A1, IFI27, ADCY9, MFAP5, SRD5A1,
ADAMTS1, TRAF5, RAP1GAP2, KLK11, OSBPL10, TMEM176B, TIPARP, F12, TFF1, FOSB, AHNAK2, PSD3, HMOX1, SCNN1A, SYNE1, TACC2, PMEPA1, CYP2B6, MGLL, GALNT7, RELB, SPRY4, VEGFA, ARHGAP29, EFNA1,
TUBB6, HSPB1, ALDH7A1, MVP, ENTPD4, TRIO, NT5E, NEAT1, PLEKHM1, ALOX15B, DDX39A, TIMM22, PXDC1, GAS6, CYB5R2, ODC1, AZGP1, CXCL2, IGF2R, ABCA1, MTUS1, PTPRD, EPYC, ALDH8A1, C2CD2,
HNRNPA0, IFITM3, GADD45A, PLA2G7, BMP2, ZBTB16, EEF1D, ARHGAP32, CTBP2, CCNA2, APMAP, AMACR, SEMA5A, PIP, LAMP5, ACP5, ITGAV, PRKCZ, SLC38A1, KIAA0930, EGR3, MCL1, PARP12, FABP4, UBR7,
SDC4, KCNS3, CACNA2D2, SLC12A2, MFAP3L, CEL, SUGCT, ADH1B, C9, TENT4A, CCT3, IL1A, ARHGEF10, SLCO4A1, LIF, SOCS2, EPB41L4B, RAB15, TNFRSF10B, DDX42, TRIM14, JUNB, CYP2C8, PLAAT3, ATP9A,
PNKP, UBE2S, TIMP1, SEL1L3, PAPSS2, DOCK9, DRAM1, CDKN1A, CD9, MAOA, TEX10, MICAL3, RAB8A, EMX2, RABAC1, SLC27A3, TRIP6, EML3, GDPD5, PKP2, IL6R, H2BC12, LRRC15, LZTFL1, ISLR,
GUCY1A1, CDC16, SYT1, PIM1, UAP1, DOCK4, GYS2, EIF5A, MXRA7, EDN1, RBPMS, DUSP4, TBC1D8, JADE3, PDGFRL, CERS2, COL16A1, MYC, TPD52, AHSA1, INSR, LEFTY1, CD81, RAB13, NMU,
WT1, RABEP2, PLOD3, DNAJC7, ISG15, MYRF, TGFA, KHDRBS3, SMAD7, EGR1, C1S, USP32P2, C6, PDE4DIP, NPR1, JMJD1C, IER5, AKAP8L, STK25, MCF2L, PWWP3A, PNMA2, PDZD2, TUBB4B, P2RX5,
OPLAH, DNAJB1, HTRA1, GATA6, EHD3, UPP1, NDUFV1, MMP9, CAPRIN2, TRHDE, PLXNA1, UBAP2, COPS7A, CDK17, MICAL2, MRPS2, AGAP1, MTCL1, PRUNE2, GAL, GRK5, FAM114A1, GFOD1, APH1A, DPYSL3

Decreased expression (250):
LTF S100A9 CLU SERPINA1 LEF1 CSTA SELENOP SSBP2 CXCR4 DLK1 GPM6B PHLDA1 OLFM4 TACSTD2 NHERF1 HERPUD1 RNASE2 TNFSF10 DMAC2L CA2 CPA3 HBD ACYP2 BEX1 MNDA
PEG3 COCH PRDX2 ENTPD1 IGFBP5 CETN2 SLC4A1 NTS GPC3 ANXA1 SLPI CD48 FGFR3 TADA2A CYP1B1 STC2 S100A7 FCN1 AKR1B10 NID1 CST3 CDC42 S100A12 REEP5 AGT
PSMD10 S100A8 PLBD1 SLC15A2 CTSG TNC ITM2A MPO CCNB2 CAMK2N1 RAB4A MAGT1 AHSP GATM NME4 SKIC8 RPA3 TSPAN6 PEX2 LYZ MAP2K6 CASP1 EDNRB TNFAIP2 MGP
PGD JCHAIN ATP1A2 HNMT ALAS2 AKR1C3 ALDH3A1 NMB CCL2 IL2RB COMMD10 GGH CFD MAMLD1 S100B MPPED2 RRS1 CD86 KRT13 KRT15 LYRM2 SRGN MMP1 DLEU1 MDFIC
CLC GTF2H5 CSRP3 CD99 CDK2AP1 ID4 LY86 PLPP3 TMBIM4 RDX AP1S2 PLCB1 MS4A3 FGF13 COX7B SELL HMBS S100P LTBP1 FXYD3 EFEMP1 HHEX RALB CLEC7A CAPZA2
COPS4 ZNF226 HILPDA CFLAR RPS5 FOLR1 DKK1 SLC2A3 MOCS2 GSTM3 NRCAM LPAR6 FGL2 DERA SLC25A37 ARID4A RGCC MGAM MS4A6A TSPAN7 BLVRB CALML3 EIF3I TLK2 MRPL33
RARRES1 CNN3 AGR2 TCEAL1 KRT10 APOA2 TFDP1 HDDC2 CEACAM1 MAFB MEIS2 UCHL1 GUSBP3 EPS8 ARHGEF3 ADK CRISP3 CD14 STC1 PDGFC ADM NREP THYN1 PCLAF PI3
GSTA4 SCD5 SLC7A7 GPR65 FABP7 LXN CDC42EP4 ENOPH1 GMFG CAPN6 FCER1A RNASE3 PLS1 NIPSNAP2 ZNF652 CHPT1 TFPI SERPINE2 ME2 AFP PLK1 DMBT1 BIN2 MANSC1 PPA2
IQGAP2 SLC6A14 SNX10 ALAD CA14 CPVL LSM2 HIGD1A PILRA UNC45A ITGB7 APOH METTL5 SOX9 PNO1 CX3CR1 OIP5 HSPB6 ANPEP SPRR1B CA12 ABCD3 C1QBP NDP CD302
KLRB1 GCLM COL15A1 FABP5 ALOX5 B3GNT1 NCF4 ZNF185 RSL24D1 CD33 SLC14A1 CAPNS1 PGCKA1 MRPS18B TRMT5 KYNU DPM3 PSMA2 ANAPC15 EAF2 COL4A5 GIMAP4 YEATS4 GABRP RPRD1A
